A549 TACEDINALINE 10NM 24H
Homo sapiens, Enrichr library Sciplex Drug Perturbation Signatures 2025

Set type: genes differentially expressed after treatment with a drug or compound
Resource: https://jaspar.elixir.no/

Up-regulated or higher (499):
CLDN2, CDC50A, RPL4, RRP36, CAPNS1, TMEM143, PLCE1, KRT81, UBE4A, GRID1, RPL15, TPX2, CTC1, IFT81, NCEH1, TBCK, PHGDH, PLEKHA6, PEG10, GOLIM4, RICTOR, MTHFD1, PA2G4, CERT1, USP40,
PHKB, AEBP2, HEXIM1, RUVBL2, SNX5, AMBRA1, RSL24D1, ASF1B, FOXK2, HDAC2, SMARCA5, PRPF8, FAT1, UQCRC1, KIAA0232, PPP1R9A, UGGT2, AKR1B10, PDIA6, NDUFB4, ZNF346, RPLP0, FADS2, TNS3, DLGAP5,
STAT3, BCL7C, UBE2G1, GNAQ, TRIM28, ALDH3A2, PCNX2, RCAN2, PTPRD, TM4SF20, RPL27, NAMPT, SLC67A1, EIF4A1, CHEK1, UCHL1, FUCA2, KCMF1, CYP4F3, CCND3, DIAPH3, ENC1, KIF5B, CENPE, BORCS5,
EFTUD2, SMYD3, AGO1, ATXN1, ARPP19, POLR1A, SLC7A5, NUSAP1, ATP1A4, MORF4L2, CMSS1, GPR137, GLIS3, ANKRD11, BABAM2, TESC, GALK2, CA12, SYNE2, PRPF31, PRRC2C, CD81, APMAP, SLK, STIL,
PITPNA, TOP2A, MED13, SKIC3, UBL4A, CDK17, TAGLN2, PCCA, ELP4, BICD1, RPL23, RPL31, LMAN2, EIF4B, HSP90B1, RNASE12, TNPO3, FBXO21, ETNK1, RAB2A, RFX7, NUFIP2, NDUFS8, OSBPL9, CENPF,
HMGB1, RALGAPB, UBE2D3, MPG, CLU, TGFB2, NUDT5, WDR35, RNF213, SDC1, DSTYK, UBXN4, CEP55, FTL, LIMCH1, SIK3, TRIP4, RPL10A, MMAB, MPHOSPH8, GINS4, MAVS, KRT19, CLSTN1, HMGA1,
DIAPH2, NSFL1C, MGA, EIF5B, COXFA4, CLTC, GFUS, FRAS1, TSPAN4, RPL27A, MYLK, TUBB, SET, AREG, DHDDS, CLSPN, PPP4R2, FOSL1, RAB10, NPM1, DCAF10, GSTP1, PCDH9, ALDH1A1, MAP2K5,
NR2F2, PDIA5, CCNI, PLCH1, RANBP2, USP22, ATP13A3, RPLP1, PTK2B, SHANK2, ZNFX1, HNRNPR, LAMB1, KPNA6, ATRX, BMPR1B, XPR1, RPL23A, AGR2, TMEM9, HSPD1, DNAAF5, NUP214, MGST3, NPTN,
PRKDC, ZNF260, PSMF1, CSPP1, RABL6, ELOVL5, HNRNPUL1, TGOLN2, MRTFA, ADAR, GTSE1, RNF216, PARN, FTH1, UBB, HEATR3, CMPK1, NCAPD2, PHB2, BRI3BP, ETF1, NSRP1, SGO2, RPL6, ZGRF1,
PKM, HNRNPA3, FAU, SPTAN1, AARS2, OPA3, RNPS1, CENPB, PCBP2, MICU2, DPYSL2, ITGB1, PCM1, TLE3, NFE2L2, TMBIM6, ATP1B1, MUC5AC, UIMC1, RNF19A, DTX2, PDE10A, ECE1, CNOT10, GRB2,
PPM1B, EIF1, CLASP2, SLC44A1, TIMELESS, ANKRD17, PUS7, CTNND1, LARS1, COA1, ELL2, NUDT19, KRT18, HERC1, BLTP1, CELF1, OSBPL10, MSL2, KMT2A, BLVRB, INTS1, PRRC2B, DSPP, IARS2, NEB,
USP34, TMEM164, ANKMY1, SCAPER, DMXL2, ABCC2, ANAPC11, ANAPC16, ANLN, RBBP6, FARS2, SFTPA2, UST, MGST1, COX5B, EIF5AL1, CNBP, CACUL1, ANO6, CUL3, AHNAK, PRELID1, RAB33B, CEP126, ATAD2,
RARB, AKR1C2, FHIT, B4GALT1, GABRB3, ENO1, SH3RF2, DCTN4, SAMD5, HSPA4, GPS1, GNPDA1, TALDO1, GPX2, FKBP2, MGME1, MASTL, SEC23IP, HP1BP3, SLC45A4, RNASEH1, TKT, COP1, SRPK1, RBM10,
PDIA3, RPS6KA3, PFN1, MROH1, KYNU, ACACA, ATXN2, FBXL19, ACTN4, TNPO1, CACNA2D1, DOT1L, MAP1B, REEP3, NIN, POLR1B, SEC16A, NFATC2IP, CAB39, SSH1, LRP8, MLKL, PAFAH1B1, VEZT, TERF2,
HSP90AA1, DCBLD2, PSPC1, GCLC, SNRPB, H3-3B, KPNB1, MKI67, DAG1, IGF1R, RCAN3, COL4A5, SPAST, FAF1, FANCA, ZNF106, CHD1, BCAR3, UBE2O, KRT8, ARHGAP12, HELLS, VDAC2, ALDH3A1, PECR,
PPP6R3, PTMA, TRAM2, AHCTF1, MRPS5, DGAT1, AKR1C1, RTF2, GPR107, RNF220, HNRNPH3, SNRPA, DENND1A, EIF2AK1, HJURP, NAP1L1, DST, PTBP2, ODF2, MORC4, CCT3, PRPF40A, PPARG, SFT2D2, TIAL1,
RBM25, RPL8, BRK1, ABTB3, PRELID2, CDIN1, ZNF786, SMG5, S100A4, SERF2, MAP4, YWHAE, HUWE1, FLNB, SUPT6H, CHLSN, MBNL1, TAF15, USP8, CMC2, ITCH, CFH, CHD4, RRBP1, GPD2,
PTPRM, MGAT5, TTLL10, PHLPP1, LRP10, ECHS1, SLC39A6, ULK1, KIF11, TK1, GAPDH, MTFMT, ACOD1, DNAJC5, TM4SF1, MEGF9, CD44, APBA2, AGPS, NQO1, SETD2, VARS1, CSAD, RFWD3, ATP2B1,
SPTBN1, GGCX, CDC27, RECQL5, SRGAP2, NR4A2, GTF3C1, FLNA, KANSL1, TNPO2, HEXB, SMU1, HEATR1, SLC38A6, SMARCC2, ARHGAP29, ARSL, ASL, TBC1D5, ELOF1, RPL19, INPP4B, PCBP1, NUP35, RBM47,
RNGTT, EIF3B, PARP1, CTCF, VIM, RPL37A, MACROH2A1, CHST11, HNRNPD, TUBA1B, INPP5K, ARHGAP11B, TMPO, BAZ1B, HNRNPU, PTPRA, SEC13, GMDS, DNMT1, AGAP3, MDM4, SRSF2, SNX9, KMT5B

Down-regulated or lower (498):
CACNA1D, IMMP2L, IGSF11, FAM222B, CCDC57, METTL15, UBAP2, RHOT1, BMERB1, PLCB1, GNE, FAM107B, CNTNAP3B, ABCC3, CUX1, AFF4, PPP2R5C, PI4KA, CHD9, CYP24A1, AHI1, FBXL17, SLC35F3, SLC4A4, TANK,
PLEKHA5, TNRC6B, TASOR2, AGO2, TOR1AIP2, RPS27A, EML4, LGALS12, SYT1, URI1, MCM10, TM9SF4, KLHL5, ANKS1A, USP53, VPS53, TMOD3, TNFRSF10B, TRAPPC9, FERMT2, NRG1, AKT3, SPG7, LARP4, ATP10A,
UBA2, TOM1L2, RIN2, OPHN1, EIF2S3, THSD4, STRN3, RHOF, SPAG9, RANBP17, FN1, GPCPD1, MACROD2, LRMDA, BAIAP2L1, FBXO11, HM13, ERBIN, MAP4K3, FOCAD, TCP1, TMED10, PCED1B, HECTD4, PIGU,
FANCC, SMURF2, AOPEP, CARS1, SPPL2A, TGIF1, PDE7A, TMEM156, SPICE1, RUFY2, ASCC3, USP32, TPM4, AGMO, TAOK1, PPP1CB, HERC2, APBB2, SPG11, TBL1X, STYXL1, SEMA4D, PATJ, VPS51, USP3,
PARD3B, MACF1, BLTP3B, CERS6, EXOC6B, SECISBP2, DCAF6, ST6GAL2, TOP6BL, NRF1, CEACAM6, ZNF566, COX15, TMSB10, HLCS, DOCK11, ELF2, MTCL2, KDM3B, DYNC1H1, RNF145, NCOA6, PHF21A, SLA2, UTRN,
PTGS2, CLINT1, BIRC6, SYNE1, SIPA1L3, OSMR, GPHN, WWOX, JUP, TRIM37, SOX4, DENND4C, REV1, FDFT1, MDM2, RORA, CSGALNACT1, VMP1, KLHL23, SNX4, CAMK2D, UBR3, CCDC88A, MAP3K10, ERGIC1,
RBPMS, LOC112694756, SPATS2L, UBE2H, CALD1, SETD5, AKAP13, RIOK3, CRK, MUC5B, TLK2, FBXO17, SH3PXD2A, SEMA3C, FGD6, LPP, MZF1, LITAF, TFPI2, GDE1, IL18, RALGAPA2, FRMD3, BBX, SYNRG,
AHCYL2, APPL2, RPL7L1, HDAC8, ARHGAP5, ZBTB35, PLEKHA1, ASAP1, LARGE1, CPNE4, AP1G1, KDM5B, PSEN1, TBC1D22A, SEC24B, CLASRP, SMIM14, NRP1, CNTN1, NBEAL1, WWTR1, GBE1, PIK3CB, RAPH1, HDGFL3,
FOXJ3, SYNJ2, R3HDM1, TOM1L1, PAN3, ABCC4, PBX3, GPC6, WNT7B, PLXND1, ANXA11, PCMTD1, TNFAIP8, BCAS3, MTUS1, SDCCAG8, UGDH, METTL16, MYO5C, TXN2, FARP2, ERO1A, FUBP3, PDLIM5, FYCO1,
NSD2, RPL3, HSD17B11, UBE2K, RPS16, ITSN2, SSH2, D2HGDH, LATS1, FCGBP, BCL2L1, SEPTIN6, MAPK1IP1L, PPP1R12B, DTNB, MYO1E, OLA1, RARRES1, DMAC2, RNF13, PERP, CPEB2, DAPK1, TM9SF3, KIAA0319,
SHLD2, LRP1B, ST3GAL3, ZNF609, JMJD1C, TEAD1, TTC28, CCDC91, SUZ12, PHACTR2, RPAP2, VTI1A, LLGL2, ARL15, GULP1, FGB, TCF7L2, IMMT, NCOR1, SH3D19, NFAT5, STT3B, USP7, GNG12, KLF3,
PLEKHG2, CSNK1G2, KCNT2, DENND4A, PLAUR, UBE2R2, FILIP1, PROCR, RHOBTB1, SPATS2, NDUFS1, XPOT, ZNF292, GRAMD1B, ARHGAP35, TMEM41B, SENP1, RHPN2, H2AZ2, CBFB, SREBF2, TUT4, FRYL, ZBTB4, TMCC1,
DOCK5, LPGAT1, SFPQ, CD63, LRIG1, EPB41L4A, SRPK2, PICALM, SHTN1, RBFOX3, RC3H1, TBC1D8, SPIRE1, RBM39, UBR5, ARHGAP26, POU2F1, GAB2, MAPK8IP3, UBAC2, CLOCK, SLC25A37, MGLL, HMGCS1, PRKD2,
KAT6B, PSMD11, CYB5B, TBCA, EEF1B2, RPLP2, BCL2L13, VKORC1L1, EHBP1, ZNF652, PHLPP2, NPAS2, ATRN, SMIM44, P3H4, TXNRD1, ASH1L, LIPH, DYM, TTBK2, RTN3, TPM1, PDE4D, TMEM245, HDLBP,
AUTS2, RASAL2, ARHGAP18, FOXP1, TSC22D2, PXDN, CCT6A, MLPH, WNK1, CD38, NINL, PDE8A, MAPK8, CPNE8, OSGIN2, CSNK1D, SRGAP1, CLMN, MYCBP2, RYK, ZBTB20, PPP4R1, XIAP, AHNAK2, ARPC2,
EPS8, NAA38, ABL1, PRKCE, GALM, TPD52, ANKRD44, MYADM, TGFBR3, MAP3K7, HECTD1, KIFC3, APP, PSMD1, VPS8, SLC39A11, CAMK1D, PSMD7, SLC25A21, SETD7, SLC7A11, HOOK3, HSD17B12, MCU, CD46,
PCNA, ANXA4, MYO1D, CWC27, SCAF11, RALGAPA1, RPS11, NT5C2, SRBD1, VPS13C, KCNJ14, IRS1, OSBPL8, PDZD8, EPS8L2, CEMIP2, COX8A, GATAD2A, HIP1, RPS14, DIP2B, MTHFD1L, TRPM7, PTPRK, ACTN1,
YIPF4, RPS12, RPTOR, VPS13B, HEATR5A, CBFA2T2, DRC8, PSMD4, PTPRF, SIPA1L1, CTNNA1, RPS5, DDB2, SFXN5, FAM133B, CYRIB, POFUT3, ATP9B, UBE3C, S100PBP, EIF3K, GOLGA4, SOS1, GSPT1, SLC2A3,
MRTO4, PRPF3, FAM117B, TMEM87B, CCNY, LRBA, UNK, TMEM117, KANK1, SECISBP2L, MEIS3, LRP5, SERINC5, TRIM56, EIF3A, CADM2, SLC23A1, LRRFIP2, TMTC2, RBM6, EBF1, RAB11FIP3, RAPGEF1, PROC, PARD3,
GPRC5A, GSK3B, NCOA3, RPS19, MRNIP, N4BP2L2, AGAP1, TUBD1, CNNM2, TIMM50, PRR12, KLHDC10, TSPAN14, PPP1R21, TLK1, ANKRD18A, SLC22A3, PPIB, ARFGAP3, ADIPOR2, RAP1B, RHOBTB3, AFF1
